# trichostatin A-6276

Organism: Homo sapiens
Source: Harmonizome dataset CMAP Signatures of Differentially Expressed Genes for Small Molecules
Set type: small molecule perturbation
Association: gene-small molecule associations by differential expression of gene following small molecule perturbation
Measurement: gene expression by microarray

Increased expression (99):
DHRS2, DPYSL4, KIF5C, NPC1, BEX4, SYT11, CXCR4, GEM, CRISPLD2, GLRX, CCDC28A, SIRT4, FYN, ZNF10, RGS2, LMBR1L, RNFT2, MAPRE2, ARMCX2, ZNF235, MAST3, WDR47, NME7, CDKN2D, TUFT1,
MXI1, RAB11FIP1, BNIP3L, PBXIP1, LMCD1, EFNA3, NDRG4, NEDD9, SCAPER, SLC17A7, SYBU, SH3GL3, DEGS1, NME5, AAMDC, BMP7, SNN, ULBP2, TRIM2, LIMA1, RTN2, ALDOC, OPTN, CYP46A1, ZNF204P,
RAB40B, RPS6KA5, ARL4C, CXADR, WDR19, PMEL, CLGN, SERPINB9, NES, RGL1, FSCN1, CAVIN1, TXNIP, CYLD, KIAA0930, DNAJC6, DNAJC12, TUBA4A, ST3GAL5, MMD, RAI2, MLF1, SELENOP, AHNAK2, DNAJB4,
DLX2, TBXA2R, GTF2B, ZCCHC24, PPARD, ZDHHC11, RUNDC3B, SERPINI1, PRPH, SAT1, ADM, BAIAP2, ADD3, ACSBG1, SWAP70, STON1, CORO1A, HEY1, STXBP1, PADI3, NXN, DYRK3, ASAP3, EFNB3

Decreased expression (99):
NRIP1, ZNF408, GRWD1, ZNF787, GTF2IRD1, YJU2, PLEKHO1, ZNF692, RRS1, SREK1, ADNP, YAP1, PRNP, CTCF, DHRS3, ZC3H4, BAP1, RCC1L, KIF15, RHOBTB1, KAT2A, DKK1, ARAF, ZIC1, MCM9,
GABPB1, REV1, CCND1, RBM23, COIL, NFKB1, LRP8, MEPCE, MLPH, BANP, TSKU, PRR3, P2RY6, TRIM16, TDRD3, JADE1, POGK, LUC7L2, GLMN, PLK1, ACKR3, TLCD3A, MYC, IRX5, SFMBT1,
WDR74, UBXN8, LRFN4, ZBED5, CUL1, ZNF562, AP5S1, FOXD1, MAGEF1, PEF1, SPIN1, RPRD2, INAVA, CCNL2, PHLDA3, NUBP1, STC2, CCNJ, DDRGK1, ANKRD10, TAF1A, IRS1, RASGRP1, CBFA2T3, ZHX2,
INHBB, TGIF1, FJX1, SRSF4, NSMAF, SLC27A6, GTF2I, SCRN1, TRIM8, HIRIP3, SETD1B, XBP1, TRIB3, PRR7, KEAP1, HIVEP1, TRPS1, CERS2, NFIC, LY6G5C, PPRC1, GATA3, KCTD15, BRINP3
